# BRD-K52397688_-666_MCF7_6.0_h_10.0_um

Organism: Homo sapiens
Source: Harmonizome dataset LINCS L1000 CMAP Signatures of Differentially Expressed Genes for Small Molecules
Set type: small molecule perturbation
Association: gene-small molecule associations by differential expression of gene following small molecule perturbation
Measurement: gene expression by L1000 assay

Increased expression (14):
DNAJC12, GDF15, 1060P11.3, PCSK1, FRZB, KRT81, TFPI2, ALOX5, AMIGO2, TPD52, ARHGAP29, CXCL1, JCHAIN, MMP7

Decreased expression (8):
- CXCL10 (C-X-C motif chemokine ligand 10)
- IGF2BP3 (insulin like growth factor 2 mRNA binding protein 3)
- SPP1 (secreted phosphoprotein 1)
- GPC3 (glypican 3)
- ANO1 (anoctamin 1)
- TCF4 (transcription factor 4)
- NREP (neuronal regeneration related protein)
- SEPTIN8 (septin 8)
